Gene set: DNAJC10
Species: Homo sapiens
Database: Harmonizome dataset CM4AI KOLF21J CRISPRi Gene Perturbation Atlas
Description: DnaJ (Hsp40) homolog, subfamily C, member 10. This gene encodes an endoplasmic reticulum co-chaperone which is part of the endoplasmic reticulum-associated degradation complex involved in recognizing and degrading misfolded proteins. The encoded protein reduces incorrect disulfide bonds in misfolded glycoproteins. Alternatively spliced transcript variants encoding multiple isoforms have been observed for this gene. [provided by RefSeq, Oct 2012] (NCBI Entrez Gene Database, 54431)
Set type: gene perturbation
Association: gene-gene perturbation associations by differential expression of gene A following perturbation of gene B
Measurement: gene expression by RNA-seq

Increased expression (271):
BBS5, MYO7B, RP1L1, VWA5B2, SLC26A4, FBXL8, PTX3, CD200R1L, NANOS3, HCRTR1, PRELP, BTK, BTC, MYBPHL, CD274, FER1L6, DAO, IRF8, PRB4, ACHE, SLC35D3, HDC, TMEM229A, CPNE5, LBHD1,
SYCP1, COL19A1, SBK2, PGAM4, LYST, NOXO1, BSX, PTGER4, PARP10, SMIM9, UMODL1, CRX, SPINK13, LRRC61, BFSP2, CYP26A1, LGALS2, CPLX1, C9orf72, ARHGEF16, SHCBP1L, WNT3A, TM4SF20, RRAD, GJB3,
UCP1, HBA1, MTTP, FETUB, MEI1, COL8A2, CIITA, DIRAS2, TMC2, CD48, PRR20G, TCIM, MYOCOS, TTLL13, CFAP65, H3-5, H1-6, PHF24, SEPTIN14, GIPC3, PLG, OR10H5, RAG1, VEGFD, SPACA9,
HJV, FAM240C, FAM240A, AGA-DT, DUSP13B, C8orf90, C19orf85, LINC02798, PEAK3, ACP4, H2BW2, RNF227, SLC49A3, ACER1, SPRR2E, FMO2, PRR4, MYOT, FAM186B, OR2L2, C1QTNF1, SEMA3G, PRRT1, PDE1B, AWAT1,
IL6, ZNF570, MEOX1, EXOC3L4, CACNG2, CNTFR, IQUB, SLC2A9, SLC1A2, CYP2C8, GC, DOK7, SLC22A8, CNGA4, HNF1B, GPR85, LRRC71, SAA2, FCGR2A, DNAJC22, WFDC5, GOLGA6C, OAZ3, LAIR1, PLET1,
SPINK9, SLC6A12, CLEC4C, C2CD4D, EVPLL, CLEC18C, SEBOX, TPSG1, CD177, SYNPO, TMEM150B, NGB, PCDHGB7, AKR1B15, SLC13A5, DYDC1, CERKL, AQP4, CDHR5, SLC22A24, P2RX2, MOG, CDH26, MYH7B, PFN4,
NAT1, RASA4, KCNA5, PCDHAC2, IL26, NLGN3, C10orf105, BCL2L15, DND1, PDZRN4, SLA2, KLK14, UFSP1, ZFP92, C20orf144, KLK6, LY96, RIPPLY2, SIGLEC15, OTOP2, LY6G6C, CYP27B1, SNAI2, PITX2, DBH,
ZNF404, CDCP2, AHSG, ANGPTL7, PGM5, SLX1A, PSD2, FGF8, ERAP2, C2orf78, SLC22A9, GPAT2, IL18R1, NWD1, FAM9B, CLCF1, RAMP3, NPB, BPIFC, CLCA4, PRAP1, TBC1D28, SCN3B, NPAS4, DAND5,
ALLC, CD36, OTOG, GRID1, KCP, TMEM253, TBCC, INO80, RLIM, PSMA7, DNAJC16, PELI3, SRSF12, PSMB9, EOLA1, TRIB1, SNTA1, OGFR, GPN2, MYO18B, TCF12, RFTN2, SLC25A4, PHYKPL, ZNF264,
INTS13, RABAC1, TM2D1, L3MBTL1, CARM1, RPL22, MARK3, DENND1B, DMAC1, PSD4, GABRA5, RAB3IL1, EML1, DNPEP, ZNF700, DTX3L, C15orf61, ESPL1, DENR, ZNF675, C20orf96, C8orf82, TRMT6, FAM86B1, COL6A3,
HHAT, PDGFB, PAIP1, MTLN, NPIPB13, METTL24, ARAP2, ZNF22, VGF, CAV3, MTHFS, NEK3, JADE2, PLXNA2, BLOC1S3, FOXM1, GSPT1, PRMT6, RELL1, ZNF888, ZDHHC13

Decreased expression (123):
- DCDC1 (doublecortin domain containing 1)
- AKR1C1 (aldo-keto reductase family 1 member C1)
- RAI2 (retinoic acid induced 2)
- C6orf163 (chromosome 6 open reading frame 163)
- USP20 (ubiquitin specific peptidase 20)
- DNAJC10 (DnaJ heat shock protein family (Hsp40) member C10)
- ASPA (aspartoacylase)
- LRRC43 (leucine rich repeat containing 43)
- PDE6G (phosphodiesterase 6G)
- ABCC9 (ATP binding cassette subfamily C member 9)
- ZNF165 (zinc finger protein 165)
- MAGEA4 (MAGE family member A4)
- GABBR2 (gamma-aminobutyric acid type B receptor subunit 2)
- SLC9B2 (solute carrier family 9 member B2)
- NUTM2E (NUT family member 2E)
- SPTLC3 (serine palmitoyltransferase long chain base subunit 3)
- ANKRD37 (ankyrin repeat domain 37)
- SYTL5 (synaptotagmin like 5)
- DACH1 (dachshund family transcription factor 1)
- ANGPTL4 (angiopoietin like 4)
- CEACAM19 (CEA cell adhesion molecule 19)
- CBX8 (chromobox 8)
- IL4I1 (interleukin 4 induced 1)
- EMILIN1 (elastin microfibril interfacer 1)
- SMIM17 (small integral membrane protein 17)
- IFIT1 (interferon induced protein with tetratricopeptide repeats 1)
- TLR3 (toll like receptor 3)
- ADH6 (alcohol dehydrogenase 6 (class V))
- OPLAH (5-oxoprolinase, ATP-hydrolysing)
- CFAP52 (cilia and flagella associated protein 52)
- SHE (Src homology 2 domain containing E)
- COL24A1 (collagen type XXIV alpha 1 chain)
- KIAA2012 (KIAA2012)
- H4C14 (H4 clustered histone 14)
- RGPD6 (RANBP2 like and GRIP domain containing 6)
- TAPBPL (TAP binding protein like)
- LXN (latexin)
- PIGA (phosphatidylinositol glycan anchor biosynthesis class A)
- CTIF (cap binding complex dependent translation initiation factor)
- CHRNA3 (cholinergic receptor nicotinic alpha 3 subunit)
- CXCR5 (C-X-C motif chemokine receptor 5)
- TEX53 (testis expressed 53)
- CLVS2 (clavesin 2)
- RAC2 (Rac family small GTPase 2)
- TFB2M (transcription factor B2, mitochondrial)
- RNPEPL1 (arginyl aminopeptidase like 1)
- TPMT (thiopurine S-methyltransferase)
- HMG20A (high mobility group 20A)
- DISC1 (DISC1 scaffold protein)
- ZCCHC24 (zinc finger CCHC-type containing 24)
- URB1 (URB1 ribosome biogenesis factor)
- GOLGA6L10 (golgin A6 family like 10)
- ZNF501 (zinc finger protein 501)
- TPP1 (tripeptidyl peptidase 1)
- SUSD6 (sushi domain containing 6)
- RUSC1 (RUN and SH3 domain containing 1)
- KLF15 (KLF transcription factor 15)
- USP13 (ubiquitin specific peptidase 13)
- GADD45B (growth arrest and DNA damage inducible beta)
- SCX (scleraxis bHLH transcription factor)
- RILPL1 (Rab interacting lysosomal protein like 1)
- PRIMA1 (proline rich membrane anchor 1)
- TNK1 (tyrosine kinase non receptor 1)
- CHRNA4 (cholinergic receptor nicotinic alpha 4 subunit)
- ACSM3 (acyl-CoA synthetase medium chain family member 3)
- MAPRE2 (microtubule associated protein RP/EB family member 2)
- ZNF853 (zinc finger protein 853)
- NANOS1 (nanos C2HC-type zinc finger 1)
- TRIM21 (tripartite motif containing 21)
- WIF1 (Wnt inhibitory factor 1)
- CHD1L (chromodomain helicase DNA binding protein 1 like)
- INSC (INSC spindle orientation adaptor protein)
- TIMMDC1 (translocase of inner mitochondrial membrane domain containing 1)
- TMEM276 (transmembrane protein 276)
- RPS6KA1 (ribosomal protein S6 kinase A1)
- LRP11 (LDL receptor related protein 11)
- KIAA0319 (KIAA0319)
- TCF4 (transcription factor 4)
- MTPN (myotrophin)
- QRICH1 (glutamine rich 1)
- SLC25A12 (solute carrier family 25 member 12)
- MFSD1 (major facilitator superfamily domain containing 1)
- SPATA2L (spermatogenesis associated 2 like)
- CCN1 (cellular communication network factor 1)
- ZNF25 (zinc finger protein 25)
- SDAD1 (SDA1 domain containing 1)
- TTC14 (tetratricopeptide repeat domain 14)
- CTNND1 (catenin delta 1)
- POGK (pogo transposable element derived with KRAB domain)
- SMC4 (structural maintenance of chromosomes 4)
- DDI2 (DDI proteasomal shuttling factor 2)
- DNAJC27 (DnaJ heat shock protein family (Hsp40) member C27)
- PPP2CB (protein phosphatase 2 catalytic subunit beta)
- MAD2L2 (mitotic arrest deficient 2 like 2)
- ELF1 (E74 like ETS transcription factor 1)
- UBE2V1 (ubiquitin conjugating enzyme E2 V1)
- PIGF (phosphatidylinositol glycan anchor biosynthesis class F)
- CWF19L1 (CWF19 like cell cycle control factor 1)
- SYF2 (SYF2 pre-mRNA splicing factor)
- EBAG9 (estrogen receptor binding site associated antigen 9)
- TRPM3 (transient receptor potential cation channel subfamily M member 3)
- EPB41L1 (erythrocyte membrane protein band 4.1 like 1)
- NDUFB10 (NADH:ubiquinone oxidoreductase subunit B10)
- AP1AR (adaptor related protein complex 1 associated regulatory protein)
- CCNA2 (cyclin A2)
- HDAC5 (histone deacetylase 5)
- NSA2 (NSA2 ribosome biogenesis factor)
- MED7 (mediator complex subunit 7)
- ABCB5 (ATP binding cassette subfamily B member 5)
- COLEC11 (collectin subfamily member 11)
- NIPBL (NIPBL cohesin loading factor)
- GCNA (germ cell nuclear acidic peptidase)
- MYB (MYB proto-oncogene, transcription factor)
- SCARF2 (scavenger receptor class F member 2)
- CEP128 (centrosomal protein 128)
- ZFTRAF1 (zinc finger TRAF-type and ring finger containing 1)
- ZNF543 (zinc finger protein 543)
- LYPD1 (LY6/PLAUR domain containing 1)
- MRPS26 (mitochondrial ribosomal protein S26)
- ACADSB (acyl-CoA dehydrogenase short/branched chain)
- PDK1 (pyruvate dehydrogenase kinase 1)
- DSCAML1 (DS cell adhesion molecule like 1)
- ZBTB49 (zinc finger and BTB domain containing 49)
